Organism: Homo sapiens
Source: Harmonizome dataset CMAP Signatures of Differentially Expressed Genes for Small Molecules
Set type: small molecule perturbation
Association: gene-small molecule associations by differential expression of gene following small molecule perturbation
Measurement: gene expression by microarray

Increased expression (99):
- AKAP7 (A-kinase anchoring protein 7)
- APOE (apolipoprotein E)
- ARC (activity regulated cytoskeleton associated protein)
- ASIC3 (acid sensing ion channel subunit 3)
- B3GNT3 (UDP-GlcNAc:betaGal beta-1,3-N-acetylglucosaminyltransferase 3)
- BAIAP3 (BAI1 associated protein 3)
- BLVRA (biliverdin reductase A)
- BMP1 (bone morphogenetic protein 1)
- BMP5 (bone morphogenetic protein 5)
- BRF1 (BRF1 general transcription factor IIIB subunit)
- CACNA1H (calcium voltage-gated channel subunit alpha1 H)
- CALCOCO1 (calcium binding and coiled-coil domain 1)
- CASP2 (caspase 2)
- CAV2 (caveolin 2)
- CBFA2T2 (CBFA2/RUNX1 partner transcriptional co-repressor 2)
- CD34 (CD34 molecule)
- CDC42EP1 (CDC42 effector protein 1)
- CEACAM5 (CEA cell adhesion molecule 5)
- CHRNA3 (cholinergic receptor nicotinic alpha 3 subunit)
- CLPS (colipase)
- CMKLR2 (chemerin chemokine-like receptor 2)
- CNKSR1 (connector enhancer of kinase suppressor of Ras 1)
- CNTNAP1 (contactin associated protein 1)
- COL6A3 (collagen type VI alpha 3 chain)
- COMP (cartilage oligomeric matrix protein)
- CPQ (carboxypeptidase Q)
- CTDP1 (CTD phosphatase 1)
- CTNS (cystinosin, lysosomal cystine transporter)
- CYP2B7P (cytochrome P450 family 2 subfamily B member 7, pseudogene)
- DNAJA4 (DnaJ heat shock protein family (Hsp40) member A4)
- DYNC1LI2 (dynein cytoplasmic 1 light intermediate chain 2)
- ENOX1 (ecto-NOX disulfide-thiol exchanger 1)
- EPS15L1 (epidermal growth factor receptor pathway substrate 15 like 1)
- ERN1 (endoplasmic reticulum to nucleus signaling 1)
- FAM182B (family with sequence similarity 182 member B)
- FAM50B (family with sequence similarity 50 member B)
- FCN2 (ficolin 2)
- FXYD5 (FXYD domain containing ion transport regulator 5)
- GDF5 (growth differentiation factor 5)
- GFER (growth factor, augmenter of liver regeneration)
- GPRIN2 (G protein regulated inducer of neurite outgrowth 2)
- GSTP1 (glutathione S-transferase pi 1)
- HUS1 (HUS1 checkpoint clamp component)
- ICA1 (islet cell autoantigen 1)
- ICAM4 (intercellular adhesion molecule 4 (Landsteiner-Wiener blood group))
- ITGA10 (integrin subunit alpha 10)
- KCNAB2 (potassium voltage-gated channel subfamily A regulatory beta subunit 2)
- KCNB1 (potassium voltage-gated channel subfamily B member 1)
- KCNN1 (potassium calcium-activated channel subfamily N member 1)
- KDM4B (lysine demethylase 4B)
- KRT2 (keratin 2)
- LAMC2 (laminin subunit gamma 2)
- MAPT (microtubule associated protein tau)
- MCPH1 (microcephalin 1)
- MLN (motilin)
- MYL10 (myosin light chain 10)
- NR3C1 (nuclear receptor subfamily 3 group C member 1)
- NTF3 (neurotrophin 3)
- OR2B6 (olfactory receptor family 2 subfamily B member 6)
- PARVB (parvin beta)
- PGBD5 (piggyBac transposable element derived 5)
- PLAGL1 (PLAG1 like zinc finger 1)
- PLK3 (polo like kinase 3)
- POFUT1 (protein O-fucosyltransferase 1)
- POM121 (POM121 transmembrane nucleoporin)
- POPDC3 (popeye domain cAMP effector 3)
- PPP1R15A (protein phosphatase 1 regulatory subunit 15A)
- PPP5C (protein phosphatase 5 catalytic subunit)
- PRKACG (protein kinase cAMP-activated catalytic subunit gamma)
- PSG3 (pregnancy specific beta-1-glycoprotein 3)
- PTGDS (prostaglandin D2 synthase)
- PTPRN2 (protein tyrosine phosphatase receptor type N2)
- RAD54L2 (RAD54 like 2)
- RCBTB2 (RCC1 and BTB domain containing protein 2)
- RELN (reelin)
- RGS2 (regulator of G protein signaling 2)
- RHEB (Ras homolog, mTORC1 binding)
- RPS4Y1 (ribosomal protein S4 Y-linked 1)
- RPS6KA2 (ribosomal protein S6 kinase A2)
- SEC24D (SEC24 homolog D, COPII component)
- SECTM1 (secreted and transmembrane 1)
- SH3BP2 (SH3 domain binding protein 2)
- SIRT5 (sirtuin 5)
- SLC17A7 (solute carrier family 17 member 7)
- SMAD6 (SMAD family member 6)
- SVEP1 (sushi, von Willebrand factor type A, EGF and pentraxin domain containing 1)
- SYN2 (synapsin II)
- TAB1 (TGF-beta activated kinase 1 (MAP3K7) binding protein 1)
- TK2 (thymidine kinase 2)
- TNFRSF25 (TNF receptor superfamily member 25)
- TPM3 (tropomyosin 3)
- TRMT1 (tRNA methyltransferase 1)
- TTC39A (tetratricopeptide repeat domain 39A)
- WAS (WASP actin nucleation promoting factor)
- WSCD1 (WSC domain sialate O sulfotransferase 1)
- ZC3H13 (zinc finger CCCH-type containing 13)
- ZC3H7B (zinc finger CCCH-type containing 7B)
- ZFP36L1 (ZFP36 like 1 zinc finger CCCH-type)
- ZFP36L2 (ZFP36 like 2 zinc finger CCCH-type)

Decreased expression (98):
- NIPAL2 (NIPA like domain containing 2)
- GPRASP1 (G protein-coupled receptor associated sorting protein 1)
- SERPINA5 (serpin family A member 5)
- GLS2 (glutaminase 2)
- NPY1R (neuropeptide Y receptor Y1)
- IFT22 (intraflagellar transport 22)
- CNNM1 (cyclin and CBS domain divalent metal cation transport mediator 1)
- CDK20 (cyclin dependent kinase 20)
- SGTA (small glutamine rich tetratricopeptide repeat co-chaperone alpha)
- MINDY3 (MINDY lysine 48 deubiquitinase 3)
- HTR1E (5-hydroxytryptamine receptor 1E)
- MC1R (melanocortin 1 receptor)
- XRCC3 (X-ray repair cross complementing 3)
- GMEB1 (glucocorticoid modulatory element binding protein 1)
- CHKB (choline kinase beta)
- ADCY7 (adenylate cyclase 7)
- CASZ1 (castor zinc finger 1)
- RPL23AP32 (ribosomal protein L23a pseudogene 32)
- CUEDC1 (CUE domain containing 1)
- VCPIP1 (valosin containing protein interacting protein 1)
- CSTA (cystatin A)
- RAPGEFL1 (Rap guanine nucleotide exchange factor like 1)
- ZNF7 (zinc finger protein 7)
- MTNAP1 (mitochondrial nucleoid associated protein 1)
- AHNAK2 (AHNAK nucleoprotein 2)
- GPATCH2L (G-patch domain containing 2 like)
- ZKSCAN3 (zinc finger with KRAB and SCAN domains 3)
- PIM2 (Pim-2 proto-oncogene, serine/threonine kinase)
- C5AR2 (complement C5a receptor 2)
- ZNF428 (zinc finger protein 428)
- CRELD1 (CRELD disulfide isomerase 1)
- TNKS2 (tankyrase 2)
- CCT6B (chaperonin containing TCP1 subunit 6B)
- DGKE (diacylglycerol kinase epsilon)
- SERPINF1 (serpin family F member 1)
- PIK3R2 (phosphoinositide-3-kinase regulatory subunit 2)
- PITPNM1 (phosphatidylinositol transfer protein membrane associated 1)
- NXPE3 (neurexophilin and PC-esterase domain family member 3)
- PCBP4 (poly(rC) binding protein 4)
- SPIDR (scaffold protein involved in DNA repair)
- GLI3 (GLI family zinc finger 3)
- LRP5L (LDL receptor related protein 5 like (pseudogene))
- PCDHA6 (protocadherin alpha 6)
- VPS33A (VPS33A core subunit of CORVET and HOPS complexes)
- PDLIM2 (PDZ and LIM domain 2)
- NFE2L3 (NFE2 like bZIP transcription factor 3)
- PCOTH (prostate and testis expressed opposite C1QTNF9B and MIPEP)
- CDK3 (cyclin dependent kinase 3)
- SLC4A8 (solute carrier family 4 member 8)
- PCDHB3 (protocadherin beta 3)
- BTF3P12 (basic transcription factor 3 pseudogene 12)
- PALS2 (protein associated with LIN7 2, MAGUK p55 family member)
- TRABD (TraB domain containing)
- ATF7IP2 (activating transcription factor 7 interacting protein 2)
- PLCB3 (phospholipase C beta 3)
- ETAA1 (ETAA1 activator of ATR kinase)
- TSSC4 (tumor suppressing subtransferable candidate 4)
- CA11 (carbonic anhydrase 11 (inactive))
- SYT17 (synaptotagmin 17)
- CLCN6 (Cl-/H+ antiporter 6)
- H3C6 (H3 clustered histone 6)
- F3 (coagulation factor III, tissue factor)
- XKR8 (XK related 8)
- TTC13 (tetratricopeptide repeat domain 13)
- MITF (melanocyte inducing transcription factor)
- FGD1 (FYVE, RhoGEF and PH domain containing 1)
- TTBK2 (tau tubulin kinase 2)
- OLFML3 (olfactomedin like 3)
- ZNF34 (zinc finger protein 34)
- GUSBP3 (GUSB pseudogene 3)
- MCC (MCC regulator of Wnt signaling pathway)
- GLCE (glucuronic acid epimerase)
- H2AC14 (H2A clustered histone 14)
- TNFSF9 (TNF superfamily member 9)
- CLIC3 (CLIC family member 3)
- SPECC1L (sperm antigen with calponin homology and coiled-coil domains 1 like)
- LGMN (legumain)
- SETD1A (SET domain containing 1A, histone lysine methyltransferase)
- SCAI (suppressor of cancer cell invasion)
- B9D2 (B9 domain containing 2)
- ACSL4 (acyl-CoA synthetase long chain family member 4)
- RGS19 (regulator of G protein signaling 19)
- RNF121 (ring finger protein 121)
- RNF113A (ring finger protein 113A)
- EEF2KMT (eukaryotic elongation factor 2 lysine methyltransferase)
- CLDN9 (claudin 9)
- TMEM62 (transmembrane protein 62)
- HPSE (heparanase)
- HMOX1 (heme oxygenase 1)
- MAST3 (microtubule associated serine/threonine kinase 3)
- LRFN4 (leucine rich repeat and fibronectin type III domain containing 4)
- ZNF862 (zinc finger protein 862)
- ZNF204P (zinc finger protein 204, pseudogene)
- MED15 (mediator complex subunit 15)
- TCTA (T cell leukemia translocation altered)
- POLD1 (DNA polymerase delta 1, catalytic subunit)
- ANKRD40 (ankyrin repeat domain 40)
- PHLPP1 (PH domain and leucine rich repeat protein phosphatase 1)

Gene list: corynanthine-2786
